Organism: Mus musculus (genes given as human orthologs)
Source: Harmonizome dataset RummaGEO Gene Perturbation Signatures
Set type: gene perturbation
Association: gene-gene perturbation associations by differential expression of genes across RNA-seq samples from NCBI GEO
Measurement: gene expression by RNA-seq

Decreased expression (451):
ELMO1 DDX3X PARP8 SRSF3 FEV SENP7 DNAJB9 LOC124904660 SLC6A4 SERAC1 ITPRID2 TMEM82 ID2 MON2 EIF5 WDFY1 CCNT2 PER3 NCOA6 ANKRD61 SON THADA RBM48 MYCBP2 IFT88
SRCAP PARD3 ZBTB21 CREB5 SLC38A2 CRAMP1 ALMS1 STEEP1 CIART BRWD1 HMBOX1 SFPQ UTP15 PCLO SDC4 CLOCK SMG1 TRA2A OSR2 DCLRE1C CSMD3 SLC4A7 DUSP11 UBASH3A ARL5B
ATP6AP2 SLC13A1 EDN1 KIF23 ADAMTS1 PPP1R15A VPS18 INO80D ZNF236 ZFAND5 RIF1 DOCK4 USP33 ZFYVE26 BRD2 CHUK SRRM2 ZNF142 DDIAS KLF2 GALNT3 VPS13B DOP1A HERC1 REV3L
SEC24A R3HDM1 SDE2 ZC3H12C PEG10 RTTN CIP2A PNRC2 KLF11 GPR157 RNF150 CERT1 FNIP2 PPP1R9A EP300 NIPBL HSPA5 NBEAL1 MDM2 FBN2 FEM1C TOB2 OSGIN1 CEP295 HERPUD1
ARID5B CACNA1D SIRT1 SMG7 HOXC4 BORA PMAIP1 ZNF609 KLF10 PHF20L1 KDM5A DIAPH2 PLK2 FCHSD2 LIF NFKBIB NCAPG KMT2E IFRD1 RSRC2 SMCR8 NSMAF LONRF3 MXD1 SLC23A2
CHMP4C SGK1 GAS2L3 SWT1 DNAJB4 OSER1 SQSTM1 TRRAP NCOR1 SLC11A2 NSD3 ASH1L PEAK1 MTF2 GCFC2 NCOA2 TMEM41B MOSPD2 NUP153 MALT1 ZZEF1 ZFP62 YEATS2 DDX11 IL10
BAG3 ILDR1 USP50 BTNL9 ATF3 PHC3 UBE2D3 TANC2 PRRX1 ORC3 MED12L PMP22 ZFAND2A USP48 BRIP1 MAP3K8 DEK REL RANBP2 XPO7 PHYKPL ZNF655 CREBBP PIK3C2A TOPORS
OR4P4 CEP152 TOGARAM1 CCDC60 PRPF38B BBC3 LARS2 DUSP1 C10orf88 AGO2 MAPK6 NAA50 XRN1 RPS27A NABP1 UBN2 RAPH1 NFAT5 GTF2H1 PPP4R4 PIM3 TAF1D GDF15 HK2 NUP98
SPTY2D1 GLA LRP6 CLN8 DMXL1 GMNN TMEM245 ZBTB20 RANBP17 FOSL2 HMOX1 ZGRF1 MAFK JMJD1C NAPA FBXO33 MACF1 PRUNE2 SIAH2 UBR4 FNDC3A DDIT3 DUSP5 HUWE1 LRRC7
ERO1B BTG2 USF3 SHMT1 INTS2 NR1D1 MYC TRA2B GNL3 WSB1 ZC3H7A INTS6L SKA3 FIGN ING3 CREBRF SEC24B FAM135A METTL6 RAPGEF2 LUC7L2 FXR1 TRPV4 TIPARP COL20A1
CHKA UBE2J1 MAFF MED13L BIRC6 CEP295NL OR51F1 RBM39 PKP4 YPEL5 MAT2A USP16 CSF1 CACUL1 PER1 CCNL1 UBN1 CD274 MIS18BP1 KIF20B VPS54 TRIML1 NKTR KBTBD2 ABL2
RMP64 YOD1 CCAR1 SF3B1 TRPM7 RGS1 STOML3 PLPBP FLNB LCOR ALG13 SFMBT2 CLK1 BLTP1 MTMR1 NR1I3 TSC22D2 HCCS TMEM202 PIKFYVE IMPACT LRP1B TENT5A MDN1 JUN
TMEM230 LYSMD3 SLC19A2 BTG3 CIMIP2A BPTF VPS50 KDM6A KLF6 SLC20A1 WDR44 PRRC2C TLCD2 ZNF292 FLCN SYCP3 STK17B ZFHX3 CDKN1A CPEB2 MARCHF7 PRPF39 XPO1 KMT2C TNFAIP3
CPLANE1 DHX33 CCRL2 SNAPC3 HELZ IPMK STARD9 IL1R2 RRAGC ATAD2 MAP3K2 TBC1D15 SDAD1 LAMA1 TP53INP1 CEP192 NLRP12 BDP1 PRKX ERGIC2 AGO3 SUPV3L1 CNTLN SRSF11 MED12
FNIP1 DUSP4 PICALM MBD5 RB1CC1 TMEM72 DNAJA1 ERRFI1 MYBL1 EXOC5 CCDC86 PTP4A1 UBE2B TAF7 ERBIN HSPH1 BTBD7 PRKDC ZC3H12A PMS1 RIC1 HEATR1 AHCTF1 IRF4 GGCX
ASXL2 DENND4A ZBTB2 PTGS2 ATP7B RLIM SUCO NMD3 FBXO30 DST TUT4 FAM13B SIK2 NFKBIZ NAV3 MYB DNM1L DOCK9 CD2AP LYST KCNA7 MGA ZBTB10 FAM133B SRSF10
CSMD1 ATF7IP PDS5A MYSM1 HSF2 NCAPD3 TET2 TEX30 RLF USP34 ARRDC3 PSTK EGR1 SPG11 CEP350 SERTAD2 CPSF6 RBM15 GRTP1 RBM7 STXBP5 TRMT10C VPS13D GPR137B ARL8B
YTHDC1 HIF1A AKAP13 ZFHX4 SBNO1 NR1D2 C18orf54 OR10X1 RSBN1L PATL1 ANKHD1 OTUD4 MRS2 LCORL ANKRD44 LPIN2 KRIT1 TGIF2 RASGEF1B NF1 WASHC2C DOCK10 CHD7 IRS2 NHLRC2
FANCA

Gene list: GSE239541_8_v_7_bmal1_mouse
opcs bmal1 wt zt6 rep forebrain time oligodendrocyte precursor cells ng2 cre bmal1fl/fl devleopmental stage p6 p7 vs opcs bmal1 ko zt18 rep forebrain time oligodendrocyte precursor cells ng2 cre+ bmal1fl/fl devleopmental stage p6 p7 (RummaGEO, )
Study: GSE239541
Link: https://rummageo.com/term-search?q=GSE239541
